# Chrna4 KO mouse GSE6614 sample 1725

Organism: Mus musculus
Source: Enrichr library Gene Perturbations from GEO
Set type: genes differentially expressed after knockdown, knockout, mutation or overexpression of the named gene
Resource: http://www.ncbi.nlm.nih.gov/geo/

Up-regulated or higher (360):
2310061I04Rik, 2900097C17RIK, Aamp, Abca2, Abcf1, Abhd16a, Abr, Aco2, Acot7, Actb, Actg1, Adcy2, Adgrl1, Agt, Ahcyl1, Aldh1a1, Aldoa, Aldoc, Anapc5, Anxa5, Ap1s1, Ap2a2, Ap3d1, Apbb1, Apod,
Arf1, Arhgef25, Arih1, Arl1, Atf4, Atp5f1e, Atp5if1, Atp6v0b, Atp6v0c, Atp6v1c1, Atp9a, Atxn10, Bbln, BC094435, Brk1, Bsg, Ca8, Hpca, Calb1, Calb2, Calm3, Cct7, Cdk5, Celf4, Cetn3,
Cfl1, Chmp2a, Ciao1, Cirbp, Copa, Copb2, Copg1, Cops6, Cox5b, Cox6c, Cox7b, Cplx1, Cpne6, Cs, Csrp1, Cst3, Ctbp1, Ctsd, Cul1, Cyfip2, Dbndd2, Dctn1, Dctn3, Ddx5, Dip2b,
Dkk3, Dlg1, Dmtn, Dnaja1, Dock9, Dync1i1, Dynll2, Dyrk1a, Ece1, Edf1, Eef1a1, Eef2, Ehmt2, Eif2s3x, Eif3c, Eif3k, Eif4a2, Eno1b, Eno2, Enpp2, Epn2, Erdr1x, Extl3, F3, Fkbp1a,
Fkbp2, Fkbp8, Fth1, Ftl1-ps2, Fto, Gaa, Gabarap, Gabarapl1, Gabbr1, Gabrg2, Gad1, Gap43, Gapdh, Gdi1, Ghitm, Glrb, Glul, Gm11353, Gm4983, Gm6570, Gpr37l1, Gpx4, Grcc10, Gria1, Gstm1,
Gstp1, H2az1, H3f3a, Hagh, Hba-a1, Hbb-b1, Hbb-b2, Hgs, Hint1, Hivep2, Hnrnpll, Hspa8, Htra2, Id2, Igf2, Igsf8, Immt, Ina, Inpp5j, Isca1, Itgav, Itm2b, Itpr1, Jtb, Kcnq2,
Klc2, Ldha, Lrrc58, Ly6c1, Ly6h, Mal, Map1lc3b, Mapk8ip3, Mef2d, Meg3, Mfge8, Micos10, Mir686, Morf4l1, Mrpl52, Mrps17, Mt1, Mt3, Psap, Mtpn, Mycbp2, Nae1, Nav2, Ndn, Ndrg2,
Ndrg3, Ndrg4, Ndufa11, Ndufa9, Ndufb8, Ndufb9, Ndufs2, Ndufs3, Ndufs5, Ndufv1, Necap1, Nell2, Nomo1, Npm1, Nptn, Npy, Nr2f1, Nsa2, Nsf, Oaz1-ps, Oaz2, Ociad1, Paqr7, Park7, Parp6,
Pcdhga10, Pdap1, Penk, Pfdn6, Pfkl, Pfkm, Pgam1, Pgk1, Pgm2, Pja1, Pkm, Plat, Pld3, Plekhb2, Plk3, Pltp, Polr2g, Ppia, Ppp2r1a, Ppp6r3, Prdx5, Prkar1a, Prkar1b, Prkce, Prkcg,
Psmb3, Psmb6, Psmc1, Psmc2, Psmd12, Psmd4, Psmd5, Ptgds, Ptma, Ptms, Ptprn, Puf60, Rab11b, Rab34, Rab9, Rabac1, Rack1, Ramp1, Rap1gds1, Rars2, Rbm42, Reep5, Rgs14, Rgs8, Rnasek,
Rnf10, Rnf167, Rnf5, Rpl10, Rpl13, Rpl19, Rpl23a, Rpl3, Rpl34, Rpl37a, Rpl6, Rpl7, Rpl7a, Rpl8, Rplp0, Rplp1, Rps10, Rps16-ps2, Rps18-ps6, Rps19, Rps24, Rps3, Rps3a1, Rps6, Rpsa-ps10,
Rrp1, Rtn1, Rtn4, Rxrb, Sar1a, Sbds, Scd2, Scg2, Scx, Sdhb, Sdhc, Sec16a, Septin4, Septin7, Serpini1, Sgta, Skic8, Skp1, Slc25a11, Slc25a4, Slc6a9, Smarca2, Smdt1, Snap25, Snap47,
Snrpb, Snx3, Snx6, Sox2, Sparc, Sparcl1, Spock2, Sprr1b, Sptbn2, Add1, Ssrp1, Sst, Stmn1, Stmn4, Suclg1, Sult4a1, Sumo3, Syt1, Syt11, Tbc1d24, Tef, Tgoln1, Timm23, Tkt, Tmx2,
Tnks2, Tnpo2, Tpgs2, Tpi1, Tpt1, Tspan7, Tspyl4, Tssc4, Ttc3, Ttc7b, Tuba1a, Tuba1b, Tuba1c, Tuba4a, Tubb4a, Tubb5, Uba2, Uba1, Ubc, Ube2g1, Ubl3, Ubqln2, Uchl1, Uqcrc1, Uqcrh, Uso1,
Vbp1, Vps26a, Vps28, Vsnl1, Washc2, Wbp11, Xpr1, Zbtb16, Zmynd11

Down-regulated or lower (240):
Acaa1a, Acyp1, Adgrb1, Akirin2, Anapc11, Ank1, Ankrd28, Apoe, App, Arglu1, Arl2bp, Arl6ip1, Arl6ip5, Arln, Arpc3, Asic2, Astn1, Atp1b3, Atp5c1-ps, Atp5f1a, Atp5mj, Atp5mk, Atp5pf, Atp6v0e2, Azin1,
Basp1, Brd4, Calm1, Calm2, Camk2b, Cavin3, Cbx6, Cd81, Cd99, Chchd10, Chgb, Cited2, Cldn5, Clptm1l, Cmpk1, Cntn1, Cog6, Cox6a1, Cox7c, Cpe, Ctdsp2, Ctnnd2, Ctps1, Cxxc1, Cyth2,
Dennd5a, Dio2, Dnm1, Dpm3, Dstn, Dynll1, Dynlt1a, Eef1a2, Eif1, Eif1b, Emc10, Eng, Entpd4, Fabp7, Fbxo9, Flot1, Fmc1, Foxg1, Fscn1, Gabrb1, Gatm, Glmp, Glrx3, Gm10221, Gm12693,
Gm15772, GM20341, Gnai2, Gnas, Gnb2, Gpd2, Gsk3a, Gspt1, H2ac6, H2ax, H2bc4, Hacd3, Hdac2, Hey1, Hk1, Hmgcl, Hprt1, Hsbp1, Hsp90aa1, Hspa1a, Hspa5, Hspa9, Hspd1, Hsph1, Htra1,
Icam5, Id4, Imp3, Igfbp2, Inppl1, Itm2c, Bri3, Jarid2, Jund, Klf13, Krtcap2, Lamp1, Laptm4a, Laptm4b, Ldb2, Llgl1, LOC674800, Ly6e, Lysmd2, Map7d1, Marcks, Marcksl1, Mast3, Mff, Mia3, Mobp,
Morf4l2, Pfn2, Mrfap1, Mrpl27, Napa, Ncbp2as2, Nckap1, Ndufa5, Ndufab1, Ndufb2, Ndufb5, Ndufc1, Ndufs6, Ngef, Nras, Nrep, Nrgn, Ntsr2, Ogdh, Pcbp1, Pcdha2, Pcsk1n, Pdcd5, Pde6d, Pdhb,
Phc2, Pik3r2, Pip4p2, Pla2g12a, Plp1, Pnkd, Pnrc2, Polr2m, Pomp, Ppp2cb, Ppp3r1, Pptc7, Prdx1, Prnp, Psd, Psma3, Psma6, Pts, Pura, Rab12, Rab5if, Rabggtb, Rac1, Cck, Rnf208,
Romo1, Rpl41, Rps15a, Rps23, Rps26, Rps27a, Rps28, Rps7, Rragc, Rtn3, Rundc3a, Satb1, Scn1b, Sdhaf1, Sdhd, Sec61g, Selenot, Serp1, Set, Sft2d1, Sh3gl1, Sh3gl3, Slc25a39, Slc32a1, Slc3a2,
Slmap, Snx10, Sowaha, Spg21, Sqstm1, Srsf2, Ss18l2, Stoml2, Sypl1, Tbr1, Tle5, Tmem119, Tmem160, Tmem259, Tmod3, Tmsb4x, Tomm7, Top1, Tpm1, Tpp1, Trim28, Tro, Tspan31, Txndc16, U2af2,
Ubb, Ubl5, Uqcr10, Uqcr11, Uqcrq, Vapa, Vmp1, Ybx1, Yipf4, Zfand5, Zfpm1, Zic1, Znrd2, Zwint

Study: GSE6614
